Organism: Mus musculus (genes given as human orthologs)
Source: ChEA3 benchmark signatures
Content: genes that go up after a single transcription factor is knocked out, knocked down or overexpressed (GEO study)

Genes (311):
ABCG2, ABHD4, ACAA2, ACAD11, ACADVL, ACSM3, ACTC1, ADGRA3, ALDOA, AMMECR1L, ANK3, ANKRD13A, ANP32A, APPL2, AQP8, ARHGAP17, ARHGAP6, ARHGDIB, ART4, ASF1B, ASNS, ATF7IP, ATOSB, ATP13A1, BACE1,
BAG6, BASP1, BCKDHB, BCO1, BHMT2, BMP2K, BTN1A1, BUD31, CALD1, CASP6, CCDC163, CCDC82, CCNB2, CCNG1, CCNQP1, CDC20, CDC25B, CDK11B, CDK2, CDKN1C, CENPT, CEP41, CEP55, CEP70, CHKA,
CITED2, CITED4, CLIC1, CLTA, CLYBL, CMAS, CNNM1, CNTNAP2, COPA, COPE, COPS4, COX6B2, CPSF1, CREG1, CRNKL1, CSF2RBP1, CTNNBL1, CWC15, DALRD3, DAPK2, DCAF11, DDRGK1, DDX3Y, DDX4, DNAJB2,
DNAJB4, DND1, DNTTIP1, DPPA4, DUSP16, DUSP6, DYRK3, EAPP, EIF2AK4, EIPR1, ETFBKMT, ETFDH, EXOC7, F2R, FAM117B, FAM43A, FBXO6, FECH, FERMT3, FHOD3, FLI1, FRAT2, FUT8, FYN, GABARAP,
GADD45A, GALK2, GATA1, GATAD2B, GCLM, GDPD3, GKAP1, GOLGA2, GPC4, GPS2, GPT2, GRAP2, GRHPR, GRINA, GSTZ1, GUCD1, GYPC, H1-2, H2AX, H2AZ2, H3C4, HECTD1, HHEX, HNRNPU, HOXA9,
HSD17B4, HSD3B1, HSPA1B, ID3, IDI1, IGF2BP2, IGF2R, IGFBP1, ILK, INPP5B, IRS2, ITGA2B, JOSD1, KCTD10, KDM3A, KLC3, KLF15, KLHL22, LGALS1, LLGL2, LOXL2, LRRC41, LRRC42, LTBP2, LYL1,
MAD2L2, MAGED1, MALAT1, MAN2C1, MCM3AP, MCRS1, MDFIC, MDK, MDM2, MINPP1, MKRN1, MRAP, MRPL45, MTA3, MTHFD2, MYO5B, NCAPD2, NCOA3, NDRG2, NDUFA11, NELFB, NFE2, NID2, NR1I4, NRGN,
NRIP3, NSMAF, OSTF1, OTUB2, PABPC1, PACS1, PAFAH1B3, PAN2, PAPOLA, PAPOLG, PBX1, PCYT2, PDE9A, PELI1, PELO, PFKM, PHACTR2, PHC1, PHKB, PHLDA1, PHLDA2, PHLPP1, PIGQ, PLAC1, PLAC8,
PLCL2, PLGRKT, PLK2, PLXND1, PON3, PPP1R14A, PPP2R1B, PPP4C, PPT1, PRDX3, PROS1, PRPF6, PRPF8, PSMB2, PSMC3, PSMD8, PTGER3, RAB12, RAB27B, RABGEF1, RACGAP1, RAI2, RALB, RASA3, RB1,
RELN, RGS10, RGS19, RNF135, RNF6, RPS4XP3, RSL1D1, RSU1, SAMD8, SAP30L, SCAMP1, SEC13, SEC14L2, SEC61G, SELENBP1, SEPTIN10, SEPTIN9, SGCE, SIRT7, SLAIN2, SLC15A4, SLC16A1, SLC38A5, SLC3A2, SMC5,
SMDT1, SMIM3, SNAP47, SNX9, SPAG5, SPATS2, SPECC1, SPRY1, SRA1, SREBF1, SRI, SSBP2, ST3GAL5, ST3GAL6, STK11IP, SYNCRIP, TALDO1, TCF19, TCF7L2, TENM3, TERF2, THBS1, TIRAP, TMCC2, TMEM9B,
TNNC2, TNNI3, TPD52L1, TPX2, TRAPPC6A, TRIB3, TRIM10, TRIM24, TRIM28, TRIM41, TRIP6, TRPV2, TRRAP, TSPAN32, TUBA4A, TUBB6, TUBG1, TUFT1, UBA7, UBXN1, UNC119, UROD, UROS, UTY, VANGL1,
VPS28, VWF, WDFY3, WDR45, YPEL5, ZC3H18, ZEB2, ZFAND6, ZFP1, ZNF235, ZSCAN26

Experiment: KLF1 KO MOUSE GSE36427 CREEDSID GENE 1562 UP
